Set: A549 AG-14361 100NM 24H
Species: Homo sapiens
Database: Enrichr library Sciplex Drug Perturbation Signatures 2025
Set type: genes differentially expressed after treatment with a drug or compound
Resource: https://jaspar.elixir.no/

Up-regulated or higher (499):
OSBPL3, SEZ6L2, PTPRS, ALDH1A1, CYP20A1, BRD10, RAB22A, ENO1, DSPP, NDUFS1, KIF14, RAB10, CLPTM1, ALS2, DST, CLU, LRCH1, LMNA, KRT8, TMEM165, COG4, FLNB, RPLP1, ASPM, NUBPL,
IPO9, TLE5, KHDRBS1, GNG12, CEMIP2, GTF3C1, SYT1, DLGAP5, POMGNT1, AGTPBP1, NIPSNAP1, FTL, CCT2, ACLY, PPP1R10, VIRMA, TANGO6, ALDH5A1, GPATCH4, HRNR, PHF14, TUBD1, CSPP1, IFT81, ZNF148,
EXT1, SLC35B4, TJP3, SACK1G, USP40, XRCC5, ARPC3, MAP2K4, PA2G4, EIF4G1, ACAP2, B4GALT5, ISG20L2, NCKAP5, ARMC9, RPL23A, ARFGEF1, NCOA7, UBA1, CENPO, VCL, RNF217, ACTN4, S100A4, NSD3,
SAMHD1, RAB33B, CAVIN1, RRM1, RPL18, NCEH1, MDN1, BCOR, TMEM109, CENPF, PMEPA1, NDUFB4, PRRC2C, PFN1, SYMPK, CGREF1, DHCR24, XPO1, UBTF, FRS2, NETO2, HIP1, STAT1, SRFBP1, AHCTF1,
NAA25, LARGE1, LRP5, VWA8, MTX2, H2AZ1, RPS29, DIAPH2, ACOD1, CBX5, PRR12, TUFM, LGALS3, TKT, ATAD1, DNMT1, P4HB, PLEKHA6, SLC7A11, KRT18, MKNK2, PTTG1IP, CYRIB, CACUL1, XPO6,
ATL3, ITGA6, ZNF75D, NT5C3A, AHSA1, ASAP2, IRF2, RAP1GDS1, CACNA2D1, EPB41L1, HSPA1A, PTMA, TUT7, G6PC3, IL18, SLC5A11, HACL2, DOCK7, NAE1, LDHA, CORO2A, KPNA6, JUP, ESF1, ZNF765,
IGFBP4, PRDX1, GLS2, UTP4, MAP7, SGMS1, S100A6, RPL23, CRK, KMT2A, MGST1, PYGB, FASN, MORC4, DENND1A, SCRN1, GTF2IRD1, HUWE1, TIMP1, NFIB, SPATS2, TRIM37, PPP3CA, RSRC2, EIF4B,
FAF2, ANXA7, PRIM2, ACSL3, LIMS1, UCHL1, BRWD3, PSMD8, PTPN11, ASAH1, NQO1, NEBL, CLSTN1, KIF5B, RABL6, PSMD11, AKR1C3, PARK7, BAZ2A, MAP3K20, RPL10A, MED13, NAV3, MTDH, WNT7B,
FADS2, CCND3, NIPSNAP2, MECR, CST3, KRT81, PRR11, TMOD3, DLAT, RPAP2, CDC123, KIAA0586, CNOT11, HPGD, TATDN3, PFKP, WWC1, MSI2, NUF2, MDH2, ANKIB1, NRP2, HSPH1, SEL1L, DAND5,
AFF4, CDC42BPA, CNIH1, FBH1, JAK1, RFC2, CAPNS1, MAP4K3, VPS35, PKM, PKN2, SLC11A2, GPR107, TTK, CUL3, RPS27L, RRBP1, GSTP1, PPM1H, GAPDH, KDM3B, BCL2L2-PABPN1, IGF2BP1, SMAD2, TACR1,
PALB2, VDAC2, AKR1B10, ZNF507, SIPA1L3, BCL2L1, NUCB1, RPSA, ETFB, ADAM9, UBA6, PAFAH1B3, TNS3, PLIN3, ZNF618, DDOST, DNAJC5, SLC2A6, RPL32, DCAF17, PDGFD, COX7A2, PRR14L, GPX2, CEBPZ,
ASPH, RPS14, BRI3BP, AURKB, KRT19, ARSD, CUEDC1, RGS17, NDST1, MICU1, ACTR3, PIAS2, DNAJC22, PFDN5, CD151, TRAP1, TNRC6C, RNF213, BMP1, AP2M1, IP6K1, GMCL1, ARHGAP11B, MACF1, CHD8,
EIF4G2, MKI67, ATP6V0A1, ANXA4, NR2E3, NEDD4L, RTN3, UBB, ASAP1, TSC1, SELENOI, NSMCE2, TMEM135, MARCHF6, E2F3, SPAST, CHTOP, OAZ1, PITRM1, NOTCH3, NDUFB2, TSKU, CTTNBP2NL, ICMT, LASP1,
PRPSAP2, LPP, HACD3, NCKAP1, ALDH3A1, HECW1, MIA2, NOMO1, NUDC, PRCP, KDELR1, SETX, IRS1, WAC, SLF2, MPG, ZFP91, GSPT1, MBNL1, DDX56, CFH, OSBPL8, UBE2G1, PDE7B, DCAF5,
TXN2, LEPROTL1, SPATS2L, CXADR, PES1, TMEM33, SH3KBP1, PDIA6, LMNB2, FRK, RPL15, PNISR, ANKRD28, NLN, ARHGAP32, STOM, S100A10, CEACAM6, WDFY1, KANK2, RPL28, PPIB, UBE2L3, TLN1, CEP350,
MYL6, RPL13A, PCYOX1, UBL4A, CELF1, CEP83, RBM33, RNF115, ACACA, SRSF10, RPLP0, LGMN, RPS19, ZYX, GSR, CAPN1, HIVEP1, GRAMD1A, CDC42EP4, S100A11, CCT3, NUP155, RPS8, GEN1, NBR1,
RAB11FIP2, VIM, CASC3, PLIN4, GOLM2, FMN1, ANXA2, ARHGAP18, LRP10, MOSPD2, PTBP3, NCAPD2, BLVRB, NACA, SAR1A, SSR4, DNA2, BSG, MBOAT7, TRNT1, BMPR2, BTBD2, POLK, MYO5C, SUZ12,
DKK1, SPINT2, PTMS, UPF2, MVP, KPNB1, SQLE, MAP2K2, CD2AP, KAT6B, RETREG3, FGD6, RPLP2, NFX1, COX5B, SMIM13, SLC41A2, SLC3A2, CREB1, ADPGK, MRTFB, CLN8, MDM2, CA5B, ELF3,
RAD21, DDX6, CLIC1, NKIRAS1, TGFBR3, RNF168, RHOT1, MED27, FOXN2, TLR6, DPYSL2, HSPA4, ATP5MJ, TPD52L1, AHNAK2, POLR2L, ATP1B1, CALR, NSMCE1, MYO1B, ELOVL5, ILF3, KIAA1958, SRRM1, GFOD2,
SFPQ, BMAL1, CXXC1, CAPZB, CHEK1, SLC31A1, SUSD1, BIRC5, GNB1, MYO1E, VPS28, RBM22, SP100, KIF18B, SELENOF, RAPGEF6, TOP2A, ABCC1, ARB2A, HSP90B1, QSOX2, ATP2B1, GDE1, ZFAND5

Down-regulated or lower (499):
ABCC2 ABCC3 ABI1 ABL2 ABTB2 ACBD3 ACBD6 ACSS2 ADAR ADGRA3 ADGRE5 ADGRG6 AGAP1 AGFG1 AHI1 AKAP10 AKAP13 ALDH2 ALG8 AMBRA1 ANKRD17 ANKRD27 ANO10 ANTXR1 AOPEP
APLP2 ARHGAP26 ARHGAP42 ARHGEF28 ARHGEF3 ARID4B ARL15 ARMH3 ARRB1 ASH1L ATP5MC2 ATP9A ATRX ATXN2 ATXN3 AXL BEND7 BIN3 BIRC6 BLMH BLVRA BMP6 BMPR1A BMPR1B BPTF
BRAF C5 CACNA1D CADM2 CAMK1D CARNMT1 CBFA2T2 CCDC57 CCDC91 CD46 CDC27 CDK13 CDK19 CDK6 CDR2 CEP290 CHCHD2 CKAP4 CKAP5 CLASP2 CLIP1 CLIP2 CMIP CMTM4 CNTN1
CNTNAP3B COL4A5 CPSF6 CSGALNACT1 CTNNA1 CTPS2 CUL1 CUL4A CUX1 CYP24A1 CYP2S1 CYSTM1 DAPK1 DCAKD DCBLD2 DDX10 DENND4C DGKH DHRS3 DHTKD1 DMXL2 DNAH14 DNHD1 DNM1 DOCK5
DTNB DUSP16 DYNC2I1 DZIP1 EDF1 EEF1D EGFR EGLN1 EHBP1 EIF3A EIF3B EML4 EPHX1 ERC2 ESCO2 ESYT2 EVA1C EXOC6 EZR FAM107B FAM120B FAM13B FAM222B FANCC FARS2
FBXL17 FBXO11 FBXO17 FBXW7 FGA FNDC3A FNDC3B FOSL1 FOXK1 FOXK2 FOXP1 FRMD3 FUS FUT8 FYCO1 G3BP1 GAB2 GALNT10 GAREM1 GBE1 GCLC GCN1 GDI2 GDNF GLYR1
GOLGA4 GPATCH8 GPCPD1 GPRIN3 GSAP GTF2I GTPBP4 HDAC8 HDLBP HEATR1 HECTD4 HGD HIF1A HM13 HNRNPC HNRNPK HNRNPR HS2ST1 HSD17B4 HSP90AA1 HSP90AB1 HSPA9 ILKAP IMMP2L INO80
IQGAP1 IREB2 ITFG2 ITGB1 ITGB5 ITPRIPL2 ITSN1 JADE1 JADE3 KANSL1 KDM2A KIAA0319L KIAA1549 KIF13A KIF13B KIFC3 KLF12 KLF13 KLF6 KLHL23 KMT2C KMT5B KTN1 KYNU LAMB1
LDLR LDLRAD4 LEO1 LGR4 LIMCH1 LIMD1 LMAN2 LRMDA LRPPRC LRRFIP1 LTBP1 LYRM4 MACROD2 MAML3 MAP1B MAP3K14 MBTPS2 MCM8 MCU MED12 MED13L MEF2A MEGF8 METAP2 METTL16
MGLL MIB1 MIPOL1 MLLT10 MLLT3 MLPH MPHOSPH9 MPP3 MRPL12 MRPL13 MTA3 MTPN MUC5B MYADM MYO1D MYO9A MYOF NAA38 NAP1L1 NCOA1 NCOA2 NCOA3 NCOA6 NEDD9 NFAT5
NFATC3 NFE2L2 NHP2 NINL NKIRAS2 NLK NOL10 NOP58 NR1D2 NR1H2 NR2C1 NR2C2 NR3C1 NR4A2 NRDE2 NRIP1 NRP1 NT5C2 NTRK3 NUDCD3 NUFIP2 NUMB OPHN1 OTUD5 PACS1
PAFAH1B1 PAFAH1B2 PALLD PAN3 PARD3 PBX1 PCDH9 PCM1 PDE10A PDE1C PDE4D PDK4 PDS5A PER2 PHACTR4 PHB1 PHF20 PHIP PICALM PILRA PLA2G4A PLAA PLCB4 PLCE1 PLEKHH2
PMM2 POLR3C PON2 PPFIA1 PPIG PPP1R12A PPP2R5E PPP4R1 PPP4R3B PPP6R1 PPP6R2 PRKCA PRKDC PROS1 PRPF3 PRPF40A PSD3 PSEN1 PSMA4 PSMB5 PTER PTGES2 PTK2 PTPN4 PTPRF
PTPRJ PTPRM R3HDM1 R3HDM2 RAB1A RAB7A RABAC1 RAD23B RAD51B RAD9A RAI14 RARRES1 RARS1 RBFOX3 RBM23 RBM25 RBM47 RBMX RBPMS RC3H1 RC3H2 RCOR3 RERE RHPN2 RICTOR
RIOK3 RNASE12 RNASE3 RNF145 RNF216 ROBO1 ROCK1 RPL11 RPL29 RPL7A RPN1 RPN2 RPRD2 RPS21 RPS27A RPS5 RRP7A RSL24D1 RUFY2 SAE1 SAMD4A SCARB1 SCN8A SEC23A SEC24A
SEMA4B SERGEF SERINC3 SERPINA2 SETDB1 SF3B1 SFTPA2 SHANK2 SHPRH SIK3 SIN3A SKIL SLC12A2 SLC22A23 SLC22A3 SLC25A21 SLC25A37 SLC2A13 SLCO3A1 SMAD3 SMARCC1 SMOC1 SMU1 SMURF2 SNAP25
SNX24 SPAG9 SPG11 SPNS1 SPTAN1 SPTBN1 SQSTM1 SREBF1 SREBF2 SREK1 SRGAP1 ST6GAL2 STAT3 STK39 SUCLG2 SUMF1 SUPT16H TACC2 TADA2A TAF12 TAOK1 TBC1D5 TBC1D8 TBL1X TC2N
TCF25 TEAD1 TFAP2A TFCP2 TFDP2 TFPI TGFBI THOC2 THRB THSD4 THSD7A TMC5 TMTC2 TNRC18 TNRC6B TP63 TPM4 TRA2B TRAF3 TRAPPC12 TRIO TRIP12 TRPC4AP TRPM7 TSLIG1
TTC21B TTC28 TTC3 TUBA1B TUBB TXLNG TXNRD1 UBA2 UBAC2 UBE2D2 UBE2K UBE2Z UBXN2A UEVLD ULK2 URI1 USP25 USP3 USP32 USP34 USP36 USP47 USP53 USP6NL VAV3
VCAN VPS35L VPS54 WDHD1 WDPCP WDR12 WDR59 WRN WWOX XRN1 XYLB YWHAE YWHAQ ZBTB20 ZFAND3 ZFHX3 ZFYVE28 ZMYM2 ZNF346 ZNF638 ZNF644 ZNF652 ZNRF1 ZNRF3
